DYRK4
Homo sapiens, Harmonizome dataset LINCS L1000 CMAP CRISPR Knockout Consensus Signatures

dual-specificity tyrosine-(Y)-phosphorylation regulated kinase 4. This gene encodes an enzyme that belongs to a conserved family of serine/threonine protein kinases. Members of this dual specificity kinase family are thought to function in the regulation of cell differentiation and proliferation, survival, and in development. Alternate splicing results in multiple transcript variants. Additional alternatively spliced transcript variants of this gene have been described, but their full-length nature is not known. [provided by RefSeq, Aug 2013] (NCBI Entrez Gene Database, 8798)

Link: https://ncbi.nlm.nih.gov/gene/8798
Set type: gene perturbation
Association: gene-gene associations by differential expression of gene A following perturbation of gene B
Measurement: gene expression by L1000 assay

Increased expression (249):
MAP7, SSBP2, ALCAM, AKR1C3, TM4SF1, NTRK2, HMGCS2, WDR7, SCGB1D2, DLK1, PDE4DIP, SPINK2, MB, MTCL1, SCGB2A2, TNNT1, ACTC1, SLC38A1, SERPINB5, ACTA1, POSTN, HEPH, TIMM17B, COL3A1, KRT19,
PDGFRA, SIRT3, PDLIM3, BHLHE41, CTSZ, CCN2, SORBS2, MYL1, AMDHD2, CLDN3, CGA, MYB, POU2AF1, GALNT7, AK1, BTF3P11, GRIA2, TNNC1, NNMT, MAP3K5, SOX9, PMP22, KLHL41, CKM, MYO6,
MYL2, SLC16A6, IGFBP6, PAPSS2, SLC7A11, NT5E, ITGBL1, IRX5, SWAP70, BIN1, CNR1, MBD2, ECM1, HSD17B2, AUTS2, ICA1, ENG, KRT17, TNNI2, SLC1A1, FUCA1, DUSP2, TSPAN12, NFATC1, TNNI1,
LGALS4, FKBP10, RGS13, TCF4, ELN, ZNF91, SLN, BBOX1, SOSTDC1, TLE4, SCGB2A1, KRT15, HOPX, CLDN4, TTN, BASP1, ACAA2, PNKP, COL6A3, QPRT, GNG11, TCL1A, PDGFD, PLK1, CDS1,
HSPB7, PRSS3, TNFRSF17, TPD52L1, GARS1, RFTN1, MRPS30, RHOBTB3, BIK, KRT20, EPB41L4B, KCNE4, CLDN8, ERG, MFAP5, WEE1, TNNC2, HMGB2, EFNB2, DSC2, SATB2, TPSAB1, DACH1, SYT1, BTBD3,
MLF1, DSG3, PHACTR2, LRBA, ATP2A1, PSMD4, COMP, SELENOP, VNN1, ZMAT3, PODXL, TENT5A, CD79B, JCHAIN, LIMCH1, AKAP8, MYH2, MYOT, ATP8A1, TFF3, RCAN1, E2F2, SPRY2, GAL, MYBPC1,
LRP2, KCNJ16, MYL11, CSRP3, SLC39A8, CHI3L1, TAGLN, HIRA, LUM, PPP1R3C, CPA3, GBE1, PTPRD, GALNT3, SEPTIN11, PAX5, KANK1, DOCK9, PCSK1, XYLT1, SLC25A4, RBM3, DIPK1A, FHL1, GRAMD2B,
RGS5, GGT1, SLC26A3, SGK1, KRAS, BLNK, APOLD1, NEFM, CYTL1, SDC2, H2BC5, ITGA5, ZNF83, MYH11, RASGRP3, ANK3, PCDH9, MYOF, GALNT1, MALL, DYNLL1, MYBPC2, NRCAM, IL20RA, PTPRN2,
ADAMDEC1, DNAJC12, CUTC, PRKCZ, CRK, ZSCAN18, DCN, CYFIP2, SPINK4, MYH3, CRYAB, SH3YL1, PERP, MFAP3L, ITM2A, AHI1, MBOAT2, TMEM14A, HK2, ADAM28, UGT2B17, LTF, GUCY1A1, SEL1L3, PLIN3,
VPREB3, CXCL14, GAREM1, JMJD6, UXT, CNN1, CYB5R1, SDC4, MYL6B, GOLIM4, TRAF3IP2, SCAF11, GSTT1, GRAMD4, RAB8A, ADAMTS1, NR2F1, CYFIP1, LHFPL2, ABHD3, GOLGA2, LY75, BMERB1, KIF5B

Decreased expression (250):
RNF167, CAV1, XPO7, NIBAN1, IFI44L, BPHL, ALDH1A3, TNFSF10, PTGER3, LPAR6, IFI27, XIC, CXCL10, CAMK2N1, ARG2, ACP3, EIF5A, FGG, SNHG32, DEFB1, CCL4, RSAD2, TM7SF2, MX2, STEAP1,
MX1, CCL5, CHRDL1, PIK3CD, SERPINB9, LGALS3BP, ENO2, AOC3, CLGN, FCGR3B, CITED2, FGA, SMC1A, CXCL11, NKG7, IL2RB, ITGAM, BEX1, OAS2, XCL1, FBXO11, ARRB2, PLAAT4, PHLDA1, ELOVL5,
RNF130, TNFAIP2, COCH, TCEAL2, FBXO9, CAV2, KLK11, MMD, BCHE, CNN3, RRAGA, TUBB2A, TNS1, STOM, CCR2, ST6GAL1, SLC16A1, SCD, SRSF1, GANAB, LCP2, HSPA12A, AP1S2, RPL10, PLP1,
RNF144A, PECR, CEACAM6, RRS1, PSAP, MMP8, WFDC2, PKD1P1, RALB, SLC6A8, TMEM14B, LCN2, APOBEC3G, NHS, TNFRSF10B, SOAT1, DAZAP2, RAPSN, CSRP2, PRNP, ELOVL2, GFPT2, FGB, RARRES2, ANXA3,
CD99, GPM6B, IFI44, MEIS2, SPON2, FADS1, HERC5, GAS7, RAB38, COL15A1, MNDA, OAS3, MAT2A, RNF44, IVNS1ABP, P4HB, HAL, LITAF, ISG15, CYP4B1, JPT2, CFI, IFIT1, C3, BST2,
LAMP3, GPX1, MSMB, HUWE1, NPIPA1, ALOX5AP, HBB, GZMK, ALDH2, SLC4A1, CROCCP2, EGFL6, ATP2B4, S100A4, GPR65, CASP1, CCR7, IL18RAP, NCF2, ST3GAL6, KDM6A, MXRA5, HOXB2, HLA-DQA1, OAS1,
CD2, EIF5, ADIPOR2, C6orf62, SFRP1, TGFBR3, MGST3, F2R, SGPL1, CYP1A1, NMB, ARSL, F3, TFAP2C, MT2A, GZMA, PRF1, SLC25A16, H2AZ2, CYP24A1, CLDND1, AK4, FCN1, ATAD2, MDFIC,
CANX, SERPINF1, SLC7A7, CCNB1IP1, SHROOM2, ITGB3, CYP26B1, LTB, RPL36, HP, TKTL1, MINK1, MPDZ, RDX, SLC6A14, GNLY, FCER1G, SERPINB8, IFIT2, LST1, ERBB3, ALOX15B, S100A9, COL6A1, COL6A2,
ANKS1B, WNK1, KLK3, RANBP9, ITGA4, ZC3HAV1, C7, GPR171, DMTN, MUC5AC, DHDDS, RDH11, TRAM1, ANXA1, CNPY3, SLC25A6, TCN1, GZMH, NEFH, GREB1, GYG2, LCP1, SELL, COL21A1, CP,
IPO7, DCBLD2, MYH10, SPOCK2, HOMER2, KLK2, AHSP, NCAPD3, ABCG2, POLR1D, WDR26, LZTS3, NID1, ALDH9A1, ZNF337, DHRS9, MDM2, ITIH5, G0S2, TMEM230, BIRC3, VPS72, IFI16, XAF1, SLC30A1
